Organism: Homo sapiens
Source: CM4AI KOLF21J CRISPRi Gene Perturbation Atlas, Harmonizome

Up-regulated genes (249):
ABCA13, ABCB5, ABRA, ACADL, ACKR1, ACKR2, ACOT12, ADAM18, ADAM29, ADHFE1, ALDH16A1, ALDH3A1, ALDH7A1, ALOX15, ALOXE3, AMHR2, APOBEC3G, APOBEC4, APOF, ARL14EPL, ASCL2, ASCL3, ATOH8, ATRIP, BARX2,
BCL3, BCO1, BICRAL, BMP5, BTG4, C22orf42, C8orf89, CCDC28A, CCDC9B, CCL17, CCR1, CDCP2, CEBPE, CEP295NL, CEP95, CFAP299, CFAP74, CHCHD7, CHCT1, CHDH, CHRNG, CIROP, CLCA4, CLDN6, CLEC18B,
CLEC20A, CLEC6A, CNGB3, CNOT3, COL19A1, COL9A2, COX8C, CPO, CRTAM, CSDC2, CSRNP1, CTIF, CUX2, CXCR4, CYP27B1, DDO, DKK1, DMGDH, DND1, DOK2, DRC5, DYDC1, EEF1AKMT2, EIF5A, ENPEP,
ENTHD1, ERVFRD-1, EXOC1L, F2, FABP5, FAM187B, FAM209A, FAM9C, FANCD2, FBXL18, FBXL3, FBXL8, FBXO39, FBXO47, FGF16, FGF3, FGF9, FLI1, GATA1, GFOD1, GH1, GLYATL1B, GOLGA6A, GPBP1L1, GPR149,
GPR20, GPR55, H1-2, H2AC4, H2BC1, H2BC18, H2BC5, H3C3, HHATL, HSPA5, HSPA6, HUS1, IDO2, IFITM5, IL17B, IL17REL, IMMT, IQGAP3, ISL1, ITGAM, KASH5, KCNA2, KCNE1, KCNN4, KNCN,
KRT17, LAMB3, LATS1, LHB, LHFPL7, LOC124906892, LRP4, LTB4R2, LTC4S, LVRN, LY6L, MAB21L1, MAP1S, MCUB, METTL21C, MFSD2A, MKLN1, MMP13, MOS, MRPS12, MRPS23, MRPS33, MSANTD1, MUC1, MYG1,
NDRG1, NKX3-2, NKX6-1, NLRP8, NMBR, NOP2, NOS2, NOXRED1, NSMF, NUTM2A, OCEL1, OR10A4, OR13G1, OR2L2, OR6A2, P2RY2, PCDHGA12, PDC, PEAK3, PHKG1, PLAAT3, PLIN4, PNMA8B, POMC, PRG4,
PRKCZ, PRR35, PRSS41, PRSS55, PSMA8, PSMC4, PYHIN1, RANBP6, RDH8, RGS11, RNASE9, RNF148, RNF222, ROM1, SAXO3, SCARB2, SCRT1, SEMG1, SEPTIN12, SERPINB8, SERTAD3, SETSIP, SEZ6L, SH2B3, SH2D5,
SIRPB2, SLC22A13, SLC30A2, SLC34A2, SLC35A1, SLC36A2, SLC45A3, SLC6A8, SLC7A4, SLC9C2, SLCO1B3, SNRPC, SOST, SPDYE17, SPIN2A, SPMIP10, SPMIP7, SST, ST6GALNAC1, STXBP2, TAS2R38, TBX3, TCF21, TEKTIP1, TFR2,
TGM6, TLR4, TMA7, TMEM117, TMEM212, TMEM276-ZFTRAF1, TMEM72, TMPRSS3, TNFRSF19, TOP3B, TRMT112, TTC9B, TWIST1, TYK2, UGT2B11, UROC1, VAPB, WNT8B, WWOX, YPEL4, ZMYND10, ZNF211, ZNG1E, ZP1

Silenced gene: KLHL7
